Set: CPC013 HEPG2 6H-s1057-10.0
Species: Homo sapiens
Database: Enrichr library LINCS L1000 Chem Pert
Set type: genes differentially expressed after treatment with a drug or compound
Resource: https://clue.io/

Up-regulated or higher (104):
DSG2 CDKN1C DYRK1B ADAMTS7 CACNG4 ATP11A GPR22 CYLD ICOS ABCA5 SMC1A KCNJ12 SMYD3 CLN8 ZWINT ATP5F1D CPNE3 CARMIL1 ARSD CEP57 CROCC FAIM CENPS INHBE COL10A1
SMNDC1 ZNF148 NAXD NPEPL1 ATXN10 TBC1D1 DUSP5 ALDH3A1 ADH5 NPHP4 BATF JPT2 HOMER2 PTPRF CEP76 REEP5 IGF1R SLC5A6 AQP1 AASS PAN2 BAHCC1 ACSBG1 UTP14A KNL1
RPIA NABP1 NUSAP1 DYNLT1 BLVRB NOSIP NPTN GABRB3 CCR9 CA14 SORBS3 STUM BCLAF1 EP400 REEP4 HOXA1 URI1 AKR1B1 CACNG5 SH3BP5 WSB1 C1QA DKK3 HNF4G RAC2
CDC42EP4 CEP170 ASMTL CBFA2T2 CLPX EN1 NPAS1 CHRDL1 ADRA2A HEMK1 DNAI2 APOE ATP2B3 CCL25 LAP3 NALF2 ITGBL1 HNRNPAB CTF1 DLGAP1 COL1A1 KIF5C ATP2B1 CHD8 EPS8L1
AK2 CHP2 CSNK2A1 COQ8A

Down-regulated or lower (62):
- TMEM109 (transmembrane protein 109)
- ABCC6 (ATP binding cassette subfamily C member 6)
- SLC22A1 (solute carrier family 22 member 1)
- NAV2 (neuron navigator 2)
- ANK1 (ankyrin 1)
- KXD1 (KxDL motif containing 1)
- PODXL (podocalyxin like)
- IGL (immunoglobulin lambda locus)
- ZNF862 (zinc finger protein 862)
- FBXO38 (F-box protein 38)
- SSTR3 (somatostatin receptor 3)
- PRUNE1 (prune exopolyphosphatase 1)
- NPBWR2 (neuropeptides B and W receptor 2)
- SERPINB3 (serpin family B member 3)
- C3 (complement C3)
- EGFR (epidermal growth factor receptor)
- ABCG1 (ATP binding cassette subfamily G member 1)
- CFLAR (CASP8 and FADD like apoptosis regulator)
- CLEC7A (C-type lectin domain containing 7A)
- ASB1 (ankyrin repeat and SOCS box containing 1)
- BCLAF1 (BCL2 associated transcription factor 1)
- ABR (ABR activator of RhoGEF and GTPase)
- CHL1 (cell adhesion molecule L1 like)
- DNAH17 (dynein axonemal heavy chain 17)
- JMJD7 (jumonji domain containing 7)
- MELK (maternal embryonic leucine zipper kinase)
- CNOT3 (CCR4-NOT transcription complex subunit 3)
- DCAF16 (DDB1 and CUL4 associated factor 16)
- CENPC (centromere protein C)
- PRB1 (proline rich protein BstNI subfamily 1)
- ABHD2 (abhydrolase domain containing 2, acylglycerol lipase)
- ABCC8 (ATP binding cassette subfamily C member 8)
- ID3 (inhibitor of DNA binding 3)
- KPLCE (KPRP N-terminal and LCE C-terminal like protein)
- ANKRD2 (ankyrin repeat domain 2)
- H2BC8 (H2B clustered histone 8)
- EPRS1 (glutamyl-prolyl-tRNA synthetase 1)
- FOXO4 (forkhead box O4)
- DHRS2 (dehydrogenase/reductase 2)
- RFC2 (replication factor C subunit 2)
- PTPN6 (protein tyrosine phosphatase non-receptor type 6)
- DAXX (death domain associated protein)
- DNAJC4 (DnaJ heat shock protein family (Hsp40) member C4)
- FLJ11292
- ID4 (inhibitor of DNA binding 4)
- HSPH1 (heat shock protein family H (Hsp110) member 1)
- GNG11 (G protein subunit gamma 11)
- IFI44L (interferon induced protein 44 like)
- CD86 (CD86 molecule)
- ZNF83 (zinc finger protein 83)
- ANK2 (ankyrin 2)
- AP3S2 (adaptor related protein complex 3 subunit sigma 2)
- CPOX (coproporphyrinogen oxidase)
- CNOT8 (CCR4-NOT transcription complex subunit 8)
- COL8A1 (collagen type VIII alpha 1 chain)
- BAD (BCL2 associated agonist of cell death)
- MTCL1 (microtubule crosslinking factor 1)
- PLP1 (proteolipid protein 1)
- DOCK6 (dedicator of cytokinesis 6)
- GRK3 (G protein-coupled receptor kinase 3)
- EML3 (EMAP like 3)
- COL4A3 (collagen type IV alpha 3 chain)
